DYRK1B
Homo sapiens, Enrichr library LINCS L1000 CRISPR KO Consensus Sigs

Set type: genes differentially expressed after knockdown, knockout, mutation or overexpression of the named gene
Resource: https://maayanlab.cloud/sigcom-lincs/#/Download

Up-regulated or higher (247):
GK XPO7 SDC1 ENPP2 PLAC8 FABP1 NF1 MAD2L1 SKP1 HMGN1 MCM6 PDGFRL GMNN PRKDC TFF3 RANBP1 CDCA4 HMGB2 CSE1L COMMD8 PPP3CB NEK2 THYN1 MDFIC ASF1B
SLC2A4RG TDP1 GATM CYFIP1 LSM2 DCPH1 SELENOP SRC NCAPD3 UBL3 DCXR SEC23A IMPA2 ACSL5 SRSF1 RPA1 PRC1 RAPGEFL1 AKR7A2 SPINT2 XPO1 ADAM28 CCNA2 SPARCL1 THAP12
ADAMDEC1 DLGAP5 MAP2K6 BNIP3L REG3A IGSF6 KRT20 NUCKS1 SPART TFPI TCFL5 TIA1 PSIP1 UTP18 HOXA11 HMGB1 ARL3 PEX2 PBK ACAT2 LYPLA1 SUB1 MTHFD1 BCL11A FAM3C
SPINK4 CTSO FOXM1 MMP12 GSTO1 NUP37 PSMD10 SLC4A4 PER3 NEK4 EPHB2 RGS1 KIF20A DUT CXCL14 GUCY1B1 NSL1 CYB5A DEK ENO1 BDH1 KIFAP3 ANP32E HMMR LANCL1
DPY19L4 MAT2B ICMT PDLIM1 NUP107 ASH2L PCK1 GCLC CDK1 TSPAN6 IL7 RBBP4 PCGF2 SREBF1 GPX2 PRDX2 TMEM14B PBX1 CLDND1 CHN1 ABCG2 SEMA3C LTBP1 RBX1 LTA4H
FCGBP LRBA CPVL SCD BUB1 CHEK2 FGFR3 COPS4 CDKN3 NUSAP1 PIGN DHRS11 ADORA2B RPA3 RNASE1 GINS1 FXYD6 OLFM1 POLE2 RAB20 TMX1 KRT8 RAB38 SLC26A3 FBN2
GGH GPA33 MLEC ALDOC VBP1 C1QTNF3 FCGRT PLAT UBR7 MED24 TMPO SUZ12 PLAGL1 HPF1 HADH CNTNAP2 CSTF3 ACE2 FIS1 CFH CDH1 PLPBP PTPRD HAT1 TMEM14A
HMGN2 CXCL9 TOP2A ENO2 FMO5 KDELR2 SLC37A4 AIDA CKS1B HOXA5 DNASE1L3 DCUN1D4 ANXA6 TIMP3 POLA1 BIRC5 TNC ERLIN2 HMGB3 PRIM1 CLCA1 SIVA1 SNRPB SPON1 NEMP1
UGT2B17 ADCY3 SERPINB6 CBX3 DCK FOXF1 SLIT2 MCM5 RCN2 ACKR3 KCNN4 SELENOW VCAM1 COMMD10 ECI2 TFDP1 RHOA ARPC1A SERPINI1 TPX2 CLIC2 TRRAP GCA ANOS1 LIPA
TMEM38B LBR TRMT5 CASP1 CCNF ADH1C FASN AXL S100A2 MEP1A PPA2 P2RY14 HPGD SPRY2 GLO1 APOBEC3B CELSR1 NR3C2 LIG1 MEX3D TBX3 KIF4A

Down-regulated or lower (236):
ACSL1, AKAP8L, AKR1B1, ALOX5, AMOTL2, ANKRD11, ANXA1, APOD, ASNS, ASS1, ATF3, ATF4, ATP6V0B, BEX4, BID, BIK, BLNK, BTG1, BTG2, CARHSP1, CCDC69, CCL20, CCN1, CCN2, CD37,
CD55, CDIPT, CDKN1A, CEBPB, CEBPG, CEMIP, CHAC1, CHIC2, CHMP4A, CITED2, CLCN7, CLDN1, CRISP3, CRYAB, CTBS, CTH, CTSA, CX3CR1, CXCL1, CXCL5, CXCL8, CYB5R1, CYP1B1, DDIT3, DEFB1,
DHRS2, DKK1, DLK1, DMTF1, DNAJB1, DUSP10, ECM1, EGR1, EIF2AK3, ERCC5, ERP44, ETFB, FADS3, FCN1, FDXR, FGB, FGG, FHL2, FN1, FOLR1, FOXO1, FTH1, G0S2, GAB2, GABRP,
GADD45A, GALNT14, GDF15, GLRX, GNG11, GNG5, GOT1, GSTP1, GULP1, HACD1, HDAC9, HMOX1, HOMER3, HS2ST1, HSPA1A, HSPA6, HTRA1, IER5, IFI6, IL1B, IL24, IL32, INAVA, INHBA, INHBE,
INPP4B, IPO13, IRF7, ISG15, KLHL24, KLK10, KLK11, KLK5, KRT14, KRT15, KYNU, LARP1, LARP6, LCK, LCN2, LTF, LUM, LY96, MACO1, MAGEA12, MAGEA3, MAGEA6, MAP1LC3B, MBNL2, MFAP3L,
MICB, MID1IP1, MKNK2, MLLT11, MMP1, MMP7, MNT, MT1F, MT1G, MT1H, MT1HL1, MT1X, MVP, MX1, MXRA7, MZB1, NEFM, NEU1, NRBF2, NRCAM, NUDT9, NUPR1, OSBPL9, PARP8, PCDH9,
PDZK1IP1, PERP, PIEZO1, PLAAT3, PLBD1, PLK2, PMAIP1, POLD4, POU2AF1, PPP1R15A, PROM1, PSAP, PSMB8, PTK2B, QPCT, QPRT, RABGGTB, RAP1GAP2, RELB, RFTN1, RGS4, RND3, RPS27L, RRAGC, RRAGD,
RUNX1, S100A11, S100A12, S100A8, S100A9, S100P, SCG2, SCG5, SEPHS2, SERPINB2, SERPINE1, SGK1, SH3GLB1, SLC12A8, SLC2A6, SLC31A2, SLC35D1, SLC38A1, SLC3A2, SLC6A14, SLCO3A1, SLPI, SOX4, SP100, SPATA20,
SPOCK1, SPR, SQSTM1, SSBP2, STC2, STK38, TAP1, TAX1BP3, TCTA, TENT5A, TFPI2, TGFA, THBS2, TIMM22, TIMP1, TIPARP, TM4SF1, TNFRSF10B, TNFRSF12A, TNFSF9, TPD52L1, TRIM22, TUBA4A, TUFT1, UBE2L6,
UCP2, UPP1, VAT1, VGLL4, VNN1, VTCN1, WDR45, ZIC1, ZMAT3, ZNF706, ZNF91
